IRAK1_knockdown_115_GSE27869
Homo sapiens, Enrichr library Kinase Perturbations from GEO

Study: GSE27869
Set type: genes differentially expressed after knockdown, knockout, mutation or overexpression of the named gene
Resource: http://www.ncbi.nlm.nih.gov/geo/

Up-regulated or higher (300):
ZBTB46-AS1, EIF2B3, TMEM50A, ZNF143, LINC00674, SRI, DHX38, PSMB2, DYNC1H1, PDLIM1, SLC4A1AP, PSPC1, VPS37C, SRP72, RHOQ, LAMP2, DTYMK, DDX27, RAP1A, LARS2, RGS19, SAP18, PMM2, FAHD1, PYGL,
MTO1, PLEKHG1, CTDSP2, FZR1, RBMX, TICAM1, FAM199X, CEP104, MITF, PEX5, ZNF672, GDI2, ABI1, ARHGEF19, METTL9, VIPAS39, SUPT3H, SS18L1, NEUROG1, PDCD10, TSFM, LOC100507577, ACTR8, ZDHHC18, PPP1R17,
RPLP2, CREB3, PRKRIP1, UBE2G1, ZPR1, OVGP1, UQCRH, THUMPD3, NFKBIB, MAPK1IP1L, REEP4, NDUFB5, ABCA10, OGFOD2, DNAH1, TTC1, IQSEC1, PSMF1, ASXL1, CRLS1, SNAPC4, FAM32A, COPS6, CPSF4, ZNF783,
COPZ2, MIA2, CHKA, STX2, C18ORF21, ZFAND2A, AP2A2, RAB14, SYNDIG1L, PHB2, COL8A2, CFHR5, MAPKAPK3, CKS2, KDELR2, TCP1, NOP56, RIPK2, HELLS, SRSF3, METTL3, PSMA7, SCAP, MRPL39, S100A6,
ATXN7L3, GARRE1, FAM193A, ACSS1, PSMA5, NAT9, AP5M1, USP39, BAP1, SLC26A2, ERMARD, SSR1, ACTR5, TMA7, USP4, SLC25A5, GSPT2, PELO, SDC4, ATP5MC3, RAB11A, AKR1B1, SRGN, GNMT, CREM,
GNAI3, NDUFS4, LEMD2, RHBDD1, SAR1A, EID2, ATF6, RAB30, RAB34, ATP5ME, NBAS, SLC30A7, PSME2, ABCG1, DMAC2, RIC8A, TRIM32, RAC1, GYS2, RAB37, CFL2, PSMA1, KNL1, SPIRE1, NDUFAF3,
UTP11, CTPS1, FHL2, AXIN2, PLCD3, NAXD, UBE2I, ESYT2, GFUS, EIF3E, ESS2, MFF, HSF2, USP31, MRPS15, UBE2D2, LOXL4, RNF7, PORCN, VPS26A, ALG9, PSMG4, PYCARD, IGBP1, METTL14,
ZNF213-AS1, YTHDF2, NIPBL, TOPORS, NDUFA10, PLRG1, DEF8, ERH, DDX43, CEP43, CYSTM1, ALAS1, CTTNBP2NL, CNOT7, UTP4, AKR1A1, RPS3, NDUFA12, CREB5, MRPS21, NUTF2, GTF2B, CD81, PAPOLA, CIAPIN1,
FOXK2, EIF4EBP3, PRELID3A, ACTR10, ANXA2, RPL10A, GRPEL1, TAGAP, CMC2, OR5I1, HNRNPD, ZC3H7B, UVRAG, MAP7D3, NDUFS5, GTPBP8, ERCC8, MORC2, NUDT3, TMEM14A, CDR2L, GGA1, DDX54, IMP3, RPS27,
PPP1R8, SOD1, ATG4D, SRGAP2, TIMM13, PRPF38B, NMRAL1, VPS35, UBE3D, NCOA3, PLPP6, SMARCAD1, UCK1, NTPCR, PAIP2, SLC35B3, ENDOG, NIT1, ELL3, CLDND1, RANBP1, PRB1, XRCC6, C14orf93, MED10,
VAPA, ACVR1B, EEA1, ZMPSTE24, PRKN, RNF135, C22orf31, SNX18, BECN1, SEPTIN2, ARMCX5, SURF1, SNRPD1, ULK3, AKAP11, RPL38, LOC257152, PTPN2, IPO9, AGGF1, IL17RC, NDFIP1, PDCD6, TSKS, COX17,
GOLGA4, TTPAL, PGS1, COMMD5, BBS4, PNLIPRP2, RPS6KL1, CDYL, ENO1, AQP7, OXNAD1, TRAPPC11, SUMO3, POFUT1, SAP30BP, FGD3, CCDC107, ZNF721, POLR3K, PRDM10, CCN2, RESF1, PPP2R5B, ALG13, NDUFA2

Down-regulated or lower (300):
CCNE1, ZNF346, UNC50, IMMT, UBE2V1, SS18, FAM76B, KCMF1, RAB31, C9orf78, EPM2A, SLC52A2, WWP2, TUT1, GZMM, ZCCHC14, ARMCX1, PGAP1, ISCA2, TTI2, PTPRA, PPHLN1, POLE4, SGTA, PSME3IP1,
PDHA1, KCTD17, ZSCAN2, RSRC2, HNRNPA3, TOGARAM1, SPPL2A, NEMF, RPL19, RPS12, GCSH, SLC38A12, PGRMC2, PLSCR1, WWP1, MBTPS2, TMEM186, MACROH2A1, RPS5, UBR7, HMGN3, CPXM2, MSH3, NCAPG2, SPATS2,
HPS1, SRP19, GNPTG, BCR, RBM19, SMOC1, HNRNPH3, GIN1, CPLANE1, SMAD1, INIP, ZNF622, TRERF1, USP35, CD248, SEPHS2, DNAJC5B, LOC153811, SPCS3, CTSL, FAIM, PPM1F, SLC25A3, FLVCR1, PIGH,
NOTCH2, OR8B4, ZNF502, PPM1A, KIAA1549, KIAA1328, ACP2, ITGA2, PSMA4, IMPG2, NOL7, NUP62, LRPAP1, ARFGEF2, HSD17B11, FBXO9, UQCRB, EXT1, BTAF1, PDCL3, LRCH2, ABCB6, PHAX, RBBP9, TMEM53,
NFYC, GATC, NUB1, RWDD3, YAF2, VENTX, TAMALIN, DHX32, ITGB2, LSS, CROT, BSCL2, EWSR1, YWHAZ, TM9SF1, C6orf120, MRPL16, TMEM87A, COX16, LDLR, NDUFS1, CEP85, STK38L, PEBP1, RPL14,
PRRG1, PSMB1, PURA, CDC27, SLC39A10, HELZ, FHIP1B, PLEKHO2, MGA, ZBTB48, TNRC6C, RAB11FIP2, METTL16, SHTN1, MARK3, AFF2, CYB5R1, NAB1, ALDH16A1, SCAF11, ZBTB17, NFE2L1, NCLN, EIF4E2, SPRYD3,
PPP1R3B, RPIA, TMEM245, NIFK, UBE2R2, NOL8, TONSL, SELENOW, CREB3L2, TMEM47, APOC4, MGAT1, RNF20, MED31, THUMPD3-AS1, STAT5A, GDF9, TMEM127, INPP4A, CRY1, RAD51D, PARL, RPL23, SECISBP2, TNFRSF4,
ZNF697, APMAP, PACS2, TMEM147, QTGAL, PUM2, MAP4K4, TXN2, GTF2A1, RSRC1, SMAP1, UBE2K, MALT1, NUFIP2, TNPO1, YJU2, ECHDC1, MPZL1, GLOD4, TBC1D15, HSBP1, DCAF17, CCNY, ADGRL4, STEAP1,
FAM114A2, RPS27L, SART3, CAND1, ALG12, MTM1, FASTKD1, STIM1, FOSL2, TMEM237, APBA1, MLEC, RDH11, CNPY4, EIF3B, GALNT11, KIAA0040, NAE1, SP1, PSEN2, CCDC9B, RPL7, CHST11, SCN1B, SERINC3,
NECAP2, AP1S2, PTCD3, RHEB, ID1, RPL41, ALKBH3, DAP3, RARS2, NSL1, RCAN3, RHOF, ZNF582, PDE6D, GABPA, TOLLIP, ALG6, IRAK1, FUT2, LSM10, FAM81A, ANKHD1, DHCR24, IGF1R, ELP4,
EIF2AK1, TGM5, KCTD9, PON2, SRSF9, TRIM37, EVI2B, ZNF134, ARV1, YRDC, PCBP2, MSH5, KIF15, LMF1, DNAJB11, LOC283788, ALDH18A1, ODR4, BTRC, ANKRD26, BRD9, ADCY3, OGFOD3, EEF1G, CNNM3,
TSPAN3, RAD54L, ZBTB34, ELK4, DDX39B, TGS1, LRRC3B, ADD1, BEX2, DPM1, TMTC3, TBC1D9, FOXRED1, FAM133B, CHCHD2, EMC6, KIN, SFXN1, AVL9, HECTD4, TSPAN17, DDX1, SUMO1, OPA3, TKFC
